Set: STARD10
Species: Homo sapiens
Database: Harmonizome dataset CM4AI KOLF21J CRISPRi Gene Perturbation Atlas
Description: StAR-related lipid transfer (START) domain containing 10.  (NCBI Entrez Gene Database, 10809)
Set type: gene perturbation
Association: gene-gene perturbation associations by differential expression of gene A following perturbation of gene B
Measurement: gene expression by RNA-seq

Increased expression (256):
MYO7A, GRXCR2, RASSF10, ZNF560, FFAR4, AIFM3, FETUB, OLIG1, SIGLEC9, GABRA4, SNAP25, SLC23A3, HYAL4, UNC13C, SSTR1, HTR6, DNAJC5B, FAM167B, TREM1, GPR52, NPPC, ACTG2, BSND, SPAM1, OR52A5,
PCDHB8, ARSA, SUSD2, PRR22, ABCA4, TDO2, FAM9B, EMCN, MIXL1, AMELX, HIGD1C, OR52A1, CHTF8, GHRH, OIT3, SPX, OVCH1, LY6G6F, GMFG, MS4A15, KHDC3L, FABP12, F2, GMNC, SHE,
MISP, MRC1, CYP27B1, SPINT4, SMIM39, FOXN4, CYP2C8, MYZAP, TMPRSS7, DOK2, ZNF441, LY6H, KHDC1L, REP15, MAPK7, COX8C, KRT80, HTRA4, CXCL13, SPMIP11, SPMIP9, DRC5, PPIAP39, EZHIP, MATCAP2,
CPHXL2, HTD2, ANGPTL8, UNC93A, LDB3, LRRC71, PABPC1L2A, OAS3, HDC, HHEX, ARHGDIG, SCARA5, XPNPEP2, SIX3, CST11, STKLD1, CD7, SELPLG, CFAP99, CLDN9, TRIM60, STARD6, RBM46, PIWIL3, MYOT,
C1QTNF3, MIA, GDF10, HAPLN2, UROC1, MEOX2, ERVFRD-1, VCX2, TCEANC, LMOD2, P2RY13, ALOXE3, OR2F1, ISL2, TIPE2, SLC22A24, EGR2, HLA-DQA1, C8G, TTC9B, CBX8, PAGE4, GPR12, RSPH10B2, AQP7,
CPSF4L, GET4, DCLK3, CAMK2B, SLC6A12, SLC6A13, HTR1E, ITGA10, BSPH1, CASQ1, GBX2, FBXO15, NPY2R, C22orf31, DRC7, TEX29, SLC17A3, GOLGA8T, CFP, KCNA5, HLA-G, INSL4, MAT1A, CRYBA1, CD200R1,
ANKRD55, GSTA1, CDH17, DLX3, LGALS14, CYSLTR1, INSL3, BCL2A1, C20orf173, FITM1, MC5R, GBA3, KRT17, HTR4, FZD9, ANKRD31, CIB4, SLC51B, LRRC38, ITPKA, CARD9, MMP3, XCR1, POTEI, TCN1,
PCDHGB1, PCDHGB5, MPZL2, GAGE10, SMKR1, FBXO39, GHRHR, UNC5A, KLK13, POM121L2, PITPNC1, CHST8, RAB22A, ZNF627, TRIM44, JMJD7, CIMAP2, LAG3, WBP2NL, ADPRH, CRYBA4, OSCP1, ECE2, CDC50B, TSLIG3A,
UMAD1, LRIG1, WRAP73, C11orf58, TRPC5, PRIM2, TJP3, MISO1, IL4R, SGK3, DCST2, USP8, SRGN, BDH2, DHRS11, EOLA2, CABIN1, DDX51, STK26, HSD17B10, TTLL9, ZFYVE16, GNAZ, HACD1, MTPN,
ZNF407, KAZN, ZNF628, RNF7, SERPINB6, SCFD1, ZNF513, SLC8B1, DIS3L2, CHST6, GTF3C3, PA2G4, ABHD12, SYT4, NOL12, USP42, MIEF2, ABRAXAS1, CCP110, IL18BP, NARS2, NEBL, IFNAR1, PAIP2, B2M,
PUS10, SERINC2, TFIP11, WDR59, ZUP1, SPDL1

Decreased expression (114):
- SULT1C2 (sulfotransferase family 1C member 2)
- AHSP (alpha hemoglobin stabilizing protein)
- DYNC1LI2 (dynein cytoplasmic 1 light intermediate chain 2)
- TNN (tenascin N)
- SAMD13 (sterile alpha motif domain containing 13)
- TNC (tenascin C)
- GSG1 (germ cell associated 1)
- ZEB2 (zinc finger E-box binding homeobox 2)
- APOL6 (apolipoprotein L6)
- BTN1A1 (butyrophilin subfamily 1 member A1)
- GYS2 (glycogen synthase 2)
- SLC24A5 (solute carrier family 24 member 5)
- CFAP144 (cilia and flagella associated protein 144)
- HGF (hepatocyte growth factor)
- CELSR3 (cadherin EGF LAG seven-pass G-type receptor 3)
- PDZD9 (PDZ domain containing 9)
- LCN10 (lipocalin 10)
- GNRH1 (gonadotropin releasing hormone 1)
- SP6 (Sp6 transcription factor)
- EVPL (envoplakin)
- FGF8 (fibroblast growth factor 8)
- MANSC4 (MANSC domain containing 4)
- CYGB (cytoglobin)
- LIN37 (lin-37 DREAM MuvB core complex component)
- DPYS (dihydropyrimidinase)
- PTAFR (platelet activating factor receptor)
- TMEM229B (transmembrane protein 229B)
- COX7A1 (cytochrome c oxidase subunit 7A1)
- TEX46 (testis expressed 46)
- HCLS1 (hematopoietic cell-specific Lyn substrate 1)
- CCNI2 (cyclin I family member 2)
- IRF2-DT (IRF2 divergent transcript)
- NAT2 (N-acetyltransferase 2)
- BCL6 (BCL6 transcription repressor)
- FAM240C (family with sequence similarity 240 member C)
- SMIM47 (small integral membrane protein 47)
- RHCE (Rh blood group CcEe antigens)
- MUSTN1 (musculoskeletal, embryonic nuclear protein 1)
- ATP6V1G2 (ATPase H+ transporting V1 subunit G2)
- SLC7A9 (solute carrier family 7 member 9)
- ERICH6B (glutamate rich 6B)
- GRID1 (glutamate ionotropic receptor delta type subunit 1)
- CPA2 (carboxypeptidase A2)
- FKBP9 (FKBP prolyl isomerase 9)
- GPATCH11 (G-patch domain containing 11)
- CCDC106 (coiled-coil domain containing 106)
- KCNMB3 (potassium calcium-activated channel subfamily M regulatory beta subunit 3)
- ZNF584 (zinc finger protein 584)
- SMARCA5 (SNF2 related chromatin remodeling ATPase 5)
- DDX60L (DExD/H-box 60 like)
- ANAPC5 (anaphase promoting complex subunit 5)
- FLT4 (fms related receptor tyrosine kinase 4)
- FIGNL1 (fidgetin like 1)
- FGFR3 (fibroblast growth factor receptor 3)
- MCF2L (MCF.2 cell line derived transforming sequence like)
- ESD (esterase D)
- DNHD1 (dynein heavy chain domain 1)
- SNX6 (sorting nexin 6)
- EFNB1 (ephrin B1)
- SERF1B (small EDRK-rich factor 1B)
- H2BC26 (H2B clustered histone 26)
- NECAB2 (N-terminal EF-hand calcium binding protein 2)
- RAB3IL1 (RAB3A interacting protein like 1)
- RASSF6 (Ras association domain family member 6)
- CALN1 (calneuron 1)
- FRMD6 (FERM domain containing 6)
- ARHGEF6 (Rac/Cdc42 guanine nucleotide exchange factor 6)
- UTF1 (undifferentiated embryonic cell transcription factor 1)
- P3H3 (prolyl 3-hydroxylase 3)
- EEA1 (early endosome antigen 1)
- RTN2 (reticulon 2)
- CSNK2B (casein kinase 2 beta)
- CNOT11 (CCR4-NOT transcription complex subunit 11)
- TOMM20 (translocase of outer mitochondrial membrane 20)
- DYNLT2B (dynein light chain Tctex-type 2B)
- MGAT1 (alpha-1,3-mannosyl-glycoprotein 2-beta-N-acetylglucosaminyltransferase)
- DCDC2 (doublecortin domain containing 2)
- RUMY1 (regulator of UNG2 and MKLN1 interacting yippee protein 1)
- LIMS1 (LIM zinc finger domain containing 1)
- TAF10 (TATA-box binding protein associated factor 10)
- ZNF343 (zinc finger protein 343)
- EBF1 (EBF transcription factor 1)
- EXOC5 (exocyst complex component 5)
- HYAL3 (hyaluronidase 3)
- NOS2 (nitric oxide synthase 2)
- ZNF471 (zinc finger protein 471)
- CWC27 (CWC27 spliceosome associated cyclophilin)
- DIRAS1 (DIRAS family GTPase 1)
- PRKD1 (protein kinase D1)
- MAPK8IP3 (mitogen-activated protein kinase 8 interacting protein 3)
- HM13 (histocompatibility minor 13)
- NDEL1 (nudE neurodevelopment protein 1 like 1)
- LRRC39 (leucine rich repeat containing 39)
- TTYH3 (tweety family member 3)
- ZNF33B (zinc finger protein 33B)
- ZNF784 (zinc finger protein 784)
- ZNF184 (zinc finger protein 184)
- U2AF2 (U2 small nuclear RNA auxiliary factor 2)
- RRP12 (ribosomal RNA processing 12 homolog)
- AK4 (adenylate kinase 4)
- RHBDL3 (rhomboid like 3)
- ITGA6 (integrin subunit alpha 6)
- MAGEH1 (MAGE family member H1)
- FBXL3 (F-box and leucine rich repeat protein 3)
- NAXE (NAD(P)HX epimerase)
- XPR1 (xenotropic and polytropic retrovirus receptor 1)
- NEIL2 (nei like DNA glycosylase 2)
- PPP2R5D (protein phosphatase 2 regulatory subunit B'delta)
- RANGAP1 (Ran GTPase activating protein 1)
- GNL3 (G protein nucleolar 3)
- RFC2 (replication factor C subunit 2)
- CACNG7 (calcium voltage-gated channel auxiliary subunit gamma 7)
- BUB1 (BUB1 mitotic checkpoint serine/threonine kinase)
- ADORA2A (adenosine A2a receptor)
